Gene list: CPC006 JHUEM2 6H-cot-10b-44.4
Species: Homo sapiens
Database: Enrichr library LINCS L1000 Chem Pert
Set type: genes differentially expressed after treatment with a drug or compound
Resource: https://clue.io/

Up-regulated or higher (88):
- ABCA2 (ATP binding cassette subfamily A member 2)
- ABHD4 (abhydrolase domain containing 4, N-acyl phospholipase B)
- ACACA (acetyl-CoA carboxylase alpha)
- ACTG1 (actin gamma 1)
- ADCYAP1 (adenylate cyclase activating polypeptide 1)
- ADH5 (alcohol dehydrogenase 5 (class III), chi polypeptide)
- ADSL (adenylosuccinate lyase)
- AGO2 (argonaute RISC catalytic component 2)
- AKR1B1 (aldo-keto reductase family 1 member B)
- ALG12 (ALG12 alpha-1,6-mannosyltransferase)
- ANGPT2 (angiopoietin 2)
- ANKRD26 (ankyrin repeat domain 26)
- APOBEC3A (apolipoprotein B mRNA editing enzyme catalytic subunit 3A)
- APOBEC3B (apolipoprotein B mRNA editing enzyme catalytic subunit 3B)
- ARHGAP35 (Rho GTPase activating protein 35)
- ARID5B (AT-rich interaction domain 5B)
- ART3 (ADP-ribosyltransferase 3 (inactive))
- ASMTL (acetylserotonin O-methyltransferase like)
- ASRGL1 (asparaginase and isoaspartyl peptidase 1)
- ATP2A3 (ATPase sarcoplasmic/endoplasmic reticulum Ca2+ transporting 3)
- ATP2B1 (ATPase plasma membrane Ca2+ transporting 1)
- ATP5F1D (ATP synthase F1 subunit delta)
- ATP6V1E1 (ATPase H+ transporting V1 subunit E1)
- ATXN10 (ataxin 10)
- BCKDK (branched chain keto acid dehydrogenase kinase)
- BCL10 (BCL10 immune signaling adaptor)
- BMP7 (bone morphogenetic protein 7)
- BTBD2 (BTB domain containing 2)
- C11orf71 (chromosome 11 open reading frame 71)
- C2CD5 (C2 calcium dependent domain containing 5)
- CACNG4 (calcium voltage-gated channel auxiliary subunit gamma 4)
- CASC3 (CASC3 exon junction complex subunit)
- CASKIN2 (CASK interacting protein 2)
- CAT (catalase)
- CCDC59 (coiled-coil domain containing 59)
- CCND2 (cyclin D2)
- CDC14A (cell division cycle 14A)
- CDC40 (cell division cycle 40)
- CEACAM5 (CEA cell adhesion molecule 5)
- CFH (complement factor H)
- CLCNKB (chloride voltage-gated channel Kb)
- CYP1A2 (cytochrome P450 family 1 subfamily A member 2)
- DDB1 (damage specific DNA binding protein 1)
- DNAJC6 (DnaJ heat shock protein family (Hsp40) member C6)
- DPM2 (dolichyl-phosphate mannosyltransferase subunit 2, regulatory)
- DYNC2LI1 (dynein cytoplasmic 2 light intermediate chain 1)
- DYNLL1 (dynein light chain LC8-type 1)
- EBP (EBP cholestenol delta-isomerase)
- ERG (ETS transcription factor ERG)
- FBN1 (fibrillin 1)
- FOSL1 (FOS like 1, AP-1 transcription factor subunit)
- GABRP (gamma-aminobutyric acid type A receptor subunit pi)
- GLP1R (glucagon like peptide 1 receptor)
- GREM2 (gremlin 2, DAN family BMP antagonist)
- GRM5 (glutamate metabotropic receptor 5)
- HEMK1 (HemK methyltransferase 1, mitochondrial release factors N(5)-glutamine)
- HNRNPAB (heterogeneous nuclear ribonucleoprotein A/B)
- IDS (iduronate 2-sulfatase)
- ITGBL1 (integrin subunit beta like 1)
- ITM2B (integral membrane protein 2B)
- JPT2 (Jupiter microtubule associated homolog 2)
- KCND3 (potassium voltage-gated channel subfamily D member 3)
- KIF18B (kinesin family member 18B)
- KRT85 (keratin 85)
- LOC220594
- LRFN4 (leucine rich repeat and fibronectin type III domain containing 4)
- MAPKBP1 (mitogen-activated protein kinase binding protein 1)
- MEAK7 (MTOR associated protein MEAK7)
- MNAT1 (MNAT1 component of CDK activating kinase)
- NPAS2 (neuronal PAS domain protein 2)
- PANX1 (pannexin 1)
- PGRMC1 (progesterone receptor membrane component 1)
- PKP3 (plakophilin 3)
- PRCP (prolylcarboxypeptidase)
- RAB2A (RAB2A, member RAS oncogene family)
- RBFOX1 (RNA binding fox-1 homolog 1)
- RECK (reversion inducing cysteine rich protein with kazal motifs)
- SH3BP5 (SH3 domain binding protein 5)
- SMYD3 (SET and MYND domain containing 3)
- SYK (spleen associated tyrosine kinase)
- TACC2 (transforming acidic coiled-coil containing protein 2)
- TBC1D1 (TBC1 domain family member 1)
- TRIM13 (tripartite motif containing 13)
- UBAP2L (ubiquitin associated protein 2 like)
- UTP25 (UTP25 small subunit processome component)
- VAPB (VAMP associated protein B and C)
- WASHC3 (WASH complex subunit 3)
- ZNF821 (zinc finger protein 821)

Down-regulated or lower (73):
ABCC4, ABCC6, AICDA, AMPD1, ANK1, AP2S1, ARID4B, ASGR1, ASPN, BBS4, BCL7A, BECN1, BTN3A3, CALM1, CAPNS1, CCDC33, CCDC40, CCL22, CD164, CD4, CD63, CENPC, CFAP68, COMT, CORO1A,
CPNE6, CUL4B, CYP1A1, DAZAP1, DCP1A, DCPS, DHRS2, DNAH6, DYNC1LI2, EGFR, EIF5A, ELSPBP1, EML3, EPM2A, EXOG, FBXO24, FUBP1, GAPDH, GINS2, GPATCH3, HNRNPH2, IFT81, IKBKE, LPGAT1, MAPKAPK5,
MYDGF, NCK2, NPR2, NRG1, OXCT1, PFKL, PRB1, PSMB10, PTK2B, PWP1, QKI, SLC27A3, SPAG7, SPDL1, STAT3, STAT5B, STK10, TGM1, TUBB6, TWF2, ZNF586, ZXDB, ZXDC
